Gene set: Oxaliplatin_HepG2/C3A
Species: Homo sapiens
Database: Harmonizome dataset Tahoe Therapeutics Tahoe 100M Perturbation Atlas
Description: Oxaliplatin perturbation in HepG2/C3A cell line (Tahoe Therapeutics)
Set type: drug perturbation
Association: gene-drug perturbation associations by differential expression of gene following drug perturbation
Measurement: gene expression by RNA-seq

Increased expression (100):
- SERPINA1 (serpin family A member 1)
- SERPINE1 (serpin family E member 1)
- MYH9 (myosin heavy chain 9)
- C3 (complement C3)
- MT2A (metallothionein 2A)
- SERPINA3 (serpin family A member 3)
- SVIL (supervillin)
- EEF2 (eukaryotic translation elongation factor 2)
- IGFBP1 (insulin like growth factor binding protein 1)
- SAMD4A (sterile alpha motif domain containing 4A)
- KRT8 (keratin 8)
- TIMP1 (TIMP metallopeptidase inhibitor 1)
- DSPP (dentin sialophosphoprotein)
- HIVEP2 (HIVEP zinc finger 2)
- VEGFA (vascular endothelial growth factor A)
- NKD1 (NKD inhibitor of Wnt signaling pathway 1)
- DCBLD2 (discoidin, CUB and LCCL domain containing 2)
- LOC112694756 (uncharaterized LOC112694756)
- RPL3 (ribosomal protein L3)
- MACF1 (microtubule actin crosslinking factor 1)
- TNS1 (tensin 1)
- BCL2L1 (BCL2 like 1)
- FAM107B (family with sequence similarity 107 member B)
- PLEC (plectin)
- FAT1 (FAT atypical cadherin 1)
- APLP2 (amyloid beta precursor like protein 2)
- PLCB1 (phospholipase C beta 1)
- ANKRD1 (ankyrin repeat domain 1)
- DOCK4 (dedicator of cytokinesis 4)
- ACTN4 (actinin alpha 4)
- SRRM2 (serine/arginine repetitive matrix 2)
- DNAH17 (dynein axonemal heavy chain 17)
- DST (dystonin)
- FOXP1 (forkhead box P1)
- GRB10 (growth factor receptor bound protein 10)
- KRT18 (keratin 18)
- ASAP2 (ArfGAP with SH3 domain, ankyrin repeat and PH domain 2)
- TPM1 (tropomyosin 1)
- ACTG1 (actin gamma 1)
- KYNU (kynureninase)
- PDLIM5 (PDZ and LIM domain 5)
- TNIP1 (TNFAIP3 interacting protein 1)
- ACTN1 (actinin alpha 1)
- FLNA (filamin A)
- SLC2A1 (solute carrier family 2 member 1)
- DHRS2 (dehydrogenase/reductase 2)
- SMAD3 (SMAD family member 3)
- HNRNPA1 (heterogeneous nuclear ribonucleoprotein A1)
- GPAM (glycerol-3-phosphate acyltransferase, mitochondrial)
- LDHA (lactate dehydrogenase A)
- NFE2L1 (NFE2 like bZIP transcription factor 1)
- BNIP3 (BCL2 interacting protein 3)
- BHLHE40 (basic helix-loop-helix family member e40)
- MAP4K4 (mitogen-activated protein kinase kinase kinase kinase 4)
- SHB (SH2 domain containing adaptor protein B)
- VCL (vinculin)
- NONO (non-POU domain containing octamer binding)
- POTEF (POTE ankyrin domain family member F)
- SLC2A3 (solute carrier family 2 member 3)
- CRIM1 (cysteine rich transmembrane BMP regulator 1)
- PPARD (peroxisome proliferator activated receptor delta)
- PABPC1 (poly(A) binding protein cytoplasmic 1)
- UBR4 (ubiquitin protein ligase E3 component n-recognin 4)
- SFTPA2 (surfactant protein A2)
- EEF1A1 (eukaryotic translation elongation factor 1 alpha 1)
- CEP250 (centrosomal protein 250)
- TMSB10 (thymosin beta 10)
- JUN (Jun proto-oncogene, AP-1 transcription factor subunit)
- OPTN (optineurin)
- HSP90AB1 (heat shock protein 90 alpha family class B member 1)
- KIAA1217 (KIAA1217)
- BRD4 (bromodomain containing 4)
- ITGB5 (integrin subunit beta 5)
- ACSL5 (acyl-CoA synthetase long chain family member 5)
- CORO1C (coronin 1C)
- PCBP2 (poly(rC) binding protein 2)
- SPATS2L (spermatogenesis associated serine rich 2 like)
- PEG3 (paternally expressed 3)
- LIMS1 (LIM zinc finger domain containing 1)
- DIAPH1 (diaphanous related formin 1)
- ALPK2 (alpha kinase 2)
- SEPTIN9 (septin 9)
- CLTB (clathrin light chain B)
- DIDO1 (death inducer-obliterator 1)
- CCN2 (cellular communication network factor 2)
- UBASH3B (ubiquitin associated and SH3 domain containing B)
- SDC4 (syndecan 4)
- PACSIN2 (protein kinase C and casein kinase substrate in neurons 2)
- ITPR2 (inositol 1,4,5-trisphosphate receptor type 2)
- P4HB (prolyl 4-hydroxylase subunit beta)
- SEPTIN2 (septin 2)
- CSGALNACT2 (chondroitin sulfate N-acetylgalactosaminyltransferase 2)
- CMIP (c-Maf inducing protein)
- LRRTM4 (leucine rich repeat transmembrane neuronal 4)
- FN1 (fibronectin 1)
- ATXN1 (ataxin 1)
- ITPR3 (inositol 1,4,5-trisphosphate receptor type 3)
- CEMIP2 (cell migration inducing hyaluronidase 2)
- RNF43 (ring finger protein 43)
- ITGAV (integrin subunit alpha V)

Decreased expression (100):
- IGF2 (insulin like growth factor 2)
- TPT1 (tumor protein, translationally-controlled 1)
- GPC3 (glypican 3)
- EHBP1 (EH domain binding protein 1)
- FNDC3B (fibronectin type III domain containing 3B)
- CP (ceruloplasmin)
- SLC38A2 (solute carrier family 38 member 2)
- ERRFI1 (ERBB receptor feedback inhibitor 1)
- AKAP12 (A-kinase anchoring protein 12)
- SCD (stearoyl-CoA desaturase)
- GPC6 (glypican 6)
- ROBO1 (roundabout guidance receptor 1)
- GMDS (GDP-mannose 4,6-dehydratase)
- GNAS (GNAS complex locus)
- MAGI2 (membrane associated guanylate kinase, WW and PDZ domain containing 2)
- ACSL4 (acyl-CoA synthetase long chain family member 4)
- RPS24 (ribosomal protein S24)
- TM4SF1 (transmembrane 4 L six family member 1)
- GAPDH (glyceraldehyde-3-phosphate dehydrogenase)
- TFPI (tissue factor pathway inhibitor)
- PLOD2 (procollagen-lysine,2-oxoglutarate 5-dioxygenase 2)
- TMEM123 (transmembrane protein 123)
- EML4 (EMAP like 4)
- AHSG (alpha 2-HS glycoprotein)
- GBE1 (1,4-alpha-glucan branching enzyme 1)
- HSP90AA1 (heat shock protein 90 alpha family class A member 1)
- FBF1 (Fas binding factor 1)
- PTPRM (protein tyrosine phosphatase receptor type M)
- FMNL2 (formin like 2)
- ITGA2 (integrin subunit alpha 2)
- ERO1A (endoplasmic reticulum oxidoreductase 1 alpha)
- DLC1 (DLC1 Rho GTPase activating protein)
- HSPA5 (heat shock protein family A (Hsp70) member 5)
- GK (glycerol kinase)
- DTNA (dystrobrevin alpha)
- MKLN1 (muskelin 1)
- RPS6KA3 (ribosomal protein S6 kinase A3)
- HSPD1 (heat shock protein family D (Hsp60) member 1)
- ELL2 (elongation factor for RNA polymerase II 2)
- RBM39 (RNA binding motif protein 39)
- RPS27A (ribosomal protein S27a)
- STAU1 (staufen double-stranded RNA binding protein 1)
- RERE (arginine-glutamic acid dipeptide repeats)
- NPAS2 (neuronal PAS domain protein 2)
- HSPH1 (heat shock protein family H (Hsp110) member 1)
- MAN1A1 (mannosidase alpha class 1A member 1)
- PHF3 (PHD finger protein 3)
- RPL34 (ribosomal protein L34)
- IER3 (immediate early response 3)
- RPL35A (ribosomal protein L35a)
- VPS54 (VPS54 subunit of GARP complex)
- NPR2 (natriuretic peptide receptor 2)
- PARD3 (par-3 family cell polarity regulator)
- INTS6 (integrator complex subunit 6)
- RPS8 (ribosomal protein S8)
- ACSL3 (acyl-CoA synthetase long chain family member 3)
- ATP1B1 (ATPase Na+/K+ transporting subunit beta 1)
- P4HA1 (prolyl 4-hydroxylase subunit alpha 1)
- EPS8 (EGFR pathway substrate 8, signaling adaptor)
- RYBP (RING1 and YY1 binding protein)
- MAP4K3 (mitogen-activated protein kinase kinase kinase kinase 3)
- RPL26 (ribosomal protein L26)
- MYO6 (myosin VI)
- RPL31 (ribosomal protein L31)
- TRIM26 (tripartite motif containing 26)
- QKI (QKI, KH domain containing RNA binding)
- TAS2R14 (taste 2 receptor member 14)
- STK17A (serine/threonine kinase 17a)
- RPL37A (ribosomal protein L37a)
- ZNF292 (zinc finger protein 292)
- GCC2 (GRIP and coiled-coil domain containing 2)
- RPL9 (ribosomal protein L9)
- ARID4B (AT-rich interaction domain 4B)
- MALRD1 (MAM and LDL receptor class A domain containing 1)
- WDR45B (WD repeat domain 45B)
- ENKUR (enkurin, TRPC channel interacting protein)
- IRF2BP2 (interferon regulatory factor 2 binding protein 2)
- SUPT3H (SPT3 homolog, SAGA and STAGA complex component)
- ZHX2 (zinc fingers and homeoboxes 2)
- MDM2 (MDM2 proto-oncogene)
- RPS25 (ribosomal protein S25)
- PDGFB (platelet derived growth factor subunit B)
- RPL5 (ribosomal protein L5)
- RPLP2 (ribosomal protein lateral stalk subunit P2)
- MAML2 (mastermind like transcriptional coactivator 2)
- ELF2 (E74 like ETS transcription factor 2)
- MXI1 (MAX interactor 1, dimerization protein)
- RAPGEF5 (Rap guanine nucleotide exchange factor 5)
- PATJ (PATJ crumbs cell polarity complex component)
- ARHGAP26 (Rho GTPase activating protein 26)
- A2M (alpha-2-macroglobulin)
- JMJD1C (jumonji domain containing 1C)
- TAF1D (TATA-box binding protein associated factor, RNA polymerase I subunit D)
- SBF2 (SET binding factor 2)
- NCOA7 (nuclear receptor coactivator 7)
- MTHFD1L (methylenetetrahydrofolate dehydrogenase (NADP+ dependent) 1 like)
- SESTD1 (SEC14 and spectrin domain containing 1)
- TMEM263 (transmembrane protein 263)
- ZMYND8 (zinc finger MYND-type containing 8)
- LCORL (ligand dependent nuclear receptor corepressor like)
